Gene list: MTF2
Species: Homo sapiens
Database: Harmonizome dataset CM4AI KOLF21J CRISPRi Gene Perturbation Atlas
Description: metal response element binding transcription factor 2.  (NCBI Entrez Gene Database, 22823)
Set type: gene perturbation
Association: gene-gene perturbation associations by differential expression of gene A following perturbation of gene B
Measurement: gene expression by RNA-seq

Increased expression (224):
LHX6, SPMIP2, LONRF2, GPR83, IQCJ, LRRC36, CARD9, NT5C1B, C7, CEP295NL, ZNF541, ZC3H12D, MYBPHL, GC, DNASE1L2, PSORS1C1, OPN4, TRIM29, PTGDR, LOC122526780, ADAM12, PRSS51, PTPRB, CFAP206, KY,
LAPTM5, NDST4, ADIPOQ, PI16, TRIM15, MUC6, IL22RA1, HCRTR1, CCR3, RNF17, WDR87, NEU4, PON1, GCKR, SFTPB, C3orf22, GNAT3, TNS3, PARP10, SLC39A12, RMI1, TRPC5OS, ADGB, CA6, OSGIN1,
TBX15, CLEC19A, SLC25A45, CCL5, KCNJ9, ASPA, GYPB, ADAD2, AVP, SLC22A11, OR2AT4, SPEM1, ZNF229, FRG2C, KRT80, FMO2, SLC2A2, TNFSF8, SAG, ADGRG7, HBG2, CALHM5, OR56B2, CIMIP7, PNMA6E,
SRARP, GNG5B, MEIOSIN, H2BC3, ERFE, FBXL22, TSPAN1, TLR7, NHLRC1, HAPLN2, TMCO2, SLC22A25, AMHR2, IRF5, PRB3, MIP, RNF113B, C1QL3, LY6K, IMPG1, ZNF705D, LRRN4CL, BEST3, PGLYRP2, PIK3CB,
KCNT1, RAET1G, ITGBL1, AMN, PIP, TPPP2, FZD1, MC5R, TPPP3, OTOP2, LIMS3, IDI2, TPK1, MMP1, PLCD4, AKR7A3, TCAP, GPBAR1, SLFN12L, KLK11, CABP7, ESAM, ERMN, KRT15, KRT12,
SERPIND1, HSPB2, AQP4, BARHL2, PRM1, FOSB, FAM209A, SHISA8, P2RY13, BTNL2, GCM1, GALNT15, POFUT2, BOD1L2, IRX4, NPC1L1, TTC24, AREG, SYT5, LRTM1, RNASE9, LRRC26, UBASH3A, RTP3, FAM181B,
OR52N2, GRAP2, PLA2G5, NLRP6, SNTN, DUOXA1, CCNI2, NNMT, CAPSL, TSPAN19, IL37, GPR171, CHRDL2, GPRC6A, IL17B, FAM151A, SCN2A, CYP2C18, UFC1, RERG, DARS2, XRCC6, C11orf71, ISM2, AFF2,
CALCR, UXT, DPP8, UGT8, LINC02610, CALCB, SH3BGRL3, RUNX3, A1CF, PIK3C2G, PCDHA3, RMDN3, THRB, ARAF, REST, SCGB3A2, MCF2L, RNF214, NUSAP1, KIF11, WIPF1, PPP1CC, SYNJ1, DIAPH2, PWWP2A,
PCSK9, SUSD3, TRIM24, CCDC12, GGNBP2, PRELID3A, RPP25L, GGH, TUBD1, NLRP12, USP37, FAM186B, TRIM26, GMPR2, MED4, CPNE7, GMEB1, STK38, CHST4, HAPLN4, KLKB1, APBB2, CTNND2, DELE1

Decreased expression (104):
- VWF (von Willebrand factor)
- FAM229A (family with sequence similarity 229 member A)
- RSPH1 (radial spoke head component 1)
- SAXO5 (stabilizer of axonemal microtubules 5)
- TRIQK (triple QxxK/R motif containing)
- CBY1 (chibby 1, beta catenin antagonist)
- DHX32 (DEAH-box helicase 32 (putative))
- ATP8A1 (ATPase phospholipid transporting 8A1)
- GTF2H1 (general transcription factor IIH subunit 1)
- MRPL32 (mitochondrial ribosomal protein L32)
- CCDC68 (coiled-coil domain containing 68)
- TMSB4X (thymosin beta 4 X-linked)
- KLHDC3 (kelch domain containing 3)
- FLI1 (Fli-1 proto-oncogene, ETS transcription factor)
- HLA-DMB (major histocompatibility complex, class II, DM beta)
- ITIH4 (inter-alpha-trypsin inhibitor heavy chain 4)
- INHBC (inhibin subunit beta C)
- KLHL34 (kelch like family member 34)
- PCDHB13 (protocadherin beta 13)
- PSD2 (pleckstrin and Sec7 domain containing 2)
- CD1D (CD1d molecule)
- NXPH3 (neurexophilin 3)
- TNFSF13 (TNF superfamily member 13)
- TM4SF19 (transmembrane 4 L six family member 19)
- SMPD3 (sphingomyelin phosphodiesterase 3)
- ZNF534 (zinc finger protein 534)
- KCNE1 (potassium voltage-gated channel subfamily E regulatory subunit 1)
- SPMIP4 (sperm microtubule inner protein 4)
- GLRA3 (glycine receptor alpha 3)
- APOBEC3H (apolipoprotein B mRNA editing enzyme catalytic subunit 3H)
- ADAM20 (ADAM metallopeptidase domain 20)
- SPDYE16 (speedy/RINGO cell cycle regulator family member E16)
- ERICH6 (glutamate rich 6)
- LYG2 (lysozyme g2)
- ARG1 (arginase 1)
- H1-6 (H1.6 linker histone, cluster member)
- TRHR (thyrotropin releasing hormone receptor)
- HAS1 (hyaluronan synthase 1)
- FBXO40 (F-box protein 40)
- MRNIP (MRN complex interacting protein)
- NGFR (nerve growth factor receptor)
- H4C4 (H4 clustered histone 4)
- MINDY4B (MINDY family member 4B)
- PNLIPRP2 (pancreatic lipase related protein 2 (gene/pseudogene))
- MTF2 (metal response element binding transcription factor 2)
- SHC4 (SHC adaptor protein 4)
- UBE2D4 (ubiquitin conjugating enzyme E2 D4)
- SLC7A14 (solute carrier family 7 member 14)
- VAMP3 (vesicle associated membrane protein 3)
- VASP (vasodilator stimulated phosphoprotein)
- APPL1 (adaptor protein, phosphotyrosine interacting with PH domain and leucine zipper 1)
- WDR35 (WD repeat domain 35)
- NR1H2 (nuclear receptor subfamily 1 group H member 2)
- TTC21A (tetratricopeptide repeat domain 21A)
- ADAMTS4 (ADAM metallopeptidase with thrombospondin type 1 motif 4)
- GUSB (glucuronidase beta)
- CREB3L2 (cAMP responsive element binding protein 3 like 2)
- PABPN1 (poly(A) binding protein nuclear 1)
- POGK (pogo transposable element derived with KRAB domain)
- KCNJ2 (potassium inwardly rectifying channel subfamily J member 2)
- ARHGEF25 (Rho guanine nucleotide exchange factor 25)
- SYNGR1 (synaptogyrin 1)
- CDK14 (cyclin dependent kinase 14)
- SLC38A7 (solute carrier family 38 member 7)
- LAMP2 (lysosome associated membrane protein 2)
- VPS33B (VPS33B late endosome and lysosome associated)
- ABHD2 (abhydrolase domain containing 2, acylglycerol lipase)
- DUSP7 (dual specificity phosphatase 7)
- C1RL (complement C1r subcomponent like)
- A2M (alpha-2-macroglobulin)
- PCDHA9 (protocadherin alpha 9)
- IDUA (alpha-L-iduronidase)
- PNPLA4 (patatin like domain 4, phospholipase and triacylglycerol lipase)
- QTMAN (queuosine-tRNA mannosyltransferase)
- ZFYVE27 (zinc finger FYVE-type containing 27)
- CDON (cell adhesion associated, oncogene regulated)
- RER1 (retention in endoplasmic reticulum sorting receptor 1)
- DBI (diazepam binding inhibitor, acyl-CoA binding protein)
- TRAPPC6A (trafficking protein particle complex subunit 6A)
- RNASE4 (ribonuclease A family member 4)
- TMEM106C (transmembrane protein 106C)
- SLC12A9 (solute carrier family 12 member 9)
- WDTC1 (WD and tetratricopeptide repeats 1)
- GSDMB (gasdermin B)
- C11orf68 (chromosome 11 open reading frame 68)
- AIDA (axin interactor, dorsalization associated)
- ANXA5 (annexin A5)
- COL4A2 (collagen type IV alpha 2 chain)
- COG6 (component of oligomeric golgi complex 6)
- MPPED2 (metallophosphoesterase domain containing 2)
- PIR (pirin)
- TTLL1 (TTL family tubulin polyglutamylase complex subunit L1)
- BTBD8 (BTB domain containing 8)
- MTOR (mechanistic target of rapamycin kinase)
- ERC1 (ELKS/RAB6-interacting/CAST family member 1)
- AKAP14 (A-kinase anchoring protein 14)
- GPR183 (G protein-coupled receptor 183)
- RPS6KC1 (ribosomal protein S6 kinase C1)
- THUMPD3 (THUMP domain 3 tRNA guanosine methyltransferase)
- TRIB3 (tribbles pseudokinase 3)
- STXBP3 (syntaxin binding protein 3)
- TMEM14A (transmembrane protein 14A)
- ARSK (arylsulfatase family member K)
- PGK1 (phosphoglycerate kinase 1)
